Organism: Mus musculus
Source: Enrichr library SysMyo Muscle Gene Sets
Set type: genes differentially expressed in disease samples or models against controls
Resource: http://sys-myo.rhcloud.com/

Up-regulated or higher (126):
- Srpk3 (serine/arginine-rich protein specific kinase 3)
- St3gal5 (ST3 beta-galactoside alpha-2,3-sialyltransferase 5)
- Myh3 (myosin, heavy polypeptide 3, skeletal muscle, embryonic)
- Pkia (protein kinase inhibitor, alpha)
- Tbx15 (T-box 15)
- Ssx2ip (SSX family member 2 interacting protein)
- Herpud1 (homocysteine-inducible, endoplasmic reticulum stress-inducible, ubiquitin-like domain member 1)
- Cryab (crystallin, alpha B)
- Ubac1 (ubiquitin associated domain containing 1)
- Rragd (Ras-related GTP binding D)
- Ctnnal1 (catenin alpha like 1)
- AI464131
- Cd164 (CD164 antigen)
- Ric8a (RIC8 guanine nucleotide exchange factor A)
- Thop1 (thimet oligopeptidase 1)
- Mrpl38 (mitochondrial ribosomal protein L38)
- Atp2a1 (ATPase, Ca++ transporting, cardiac muscle, fast twitch 1)
- Adgre5 (adhesion G protein-coupled receptor E5)
- Bag1 (BCL2-associated athanogene 1)
- Stbd1 (starch binding domain 1)
- Hspb2 (heat shock protein family B (small) member 2)
- Mast3 (microtubule associated serine/threonine kinase 3)
- Dnajc5 (DnaJ heat shock protein family (Hsp40) member C5)
- Adgrg1 (adhesion G protein-coupled receptor G1)
- Sucla2 (succinate-Coenzyme A ligase, ADP-forming, beta subunit)
- Apod (apolipoprotein D)
- Ckm (creatine kinase, muscle)
- Hipk3 (homeodomain interacting protein kinase 3)
- Fem1a (fem 1 homolog a)
- Enah (ENAH actin regulator)
- Ralgps2 (Ral GEF with PH domain and SH3 binding motif 2)
- Atp5po (ATP synthase peripheral stalk subunit OSCP)
- Kctd9 (potassium channel tetramerisation domain containing 9)
- S1pr1 (sphingosine-1-phosphate receptor 1)
- Asxl1 (ASXL transcriptional regulator 1)
- Tmem38b (transmembrane protein 38B)
- Ogn (osteoglycin)
- Spcs1 (signal peptidase complex subunit 1 homolog (S. cerevisiae))
- Sh3bgr (SH3-binding domain glutamic acid-rich protein)
- Gga2 (golgi associated, gamma adaptin ear containing, ARF binding protein 2)
- Fyttd1 (forty-two-three domain containing 1)
- Patj (PATJ, crumbs cell polarity complex component)
- Apbb1 (amyloid beta precursor protein binding family B member 1)
- Raf1 (Raf1 proto-oncogene, serine/threonine kinase)
- Ndufb9 (NADH:ubiquinone oxidoreductase subunit B9)
- Kif1b (kinesin family member 1B)
- Psen2 (presenilin 2)
- Rogdi (rogdi homolog)
- Mrpl53 (mitochondrial ribosomal protein L53)
- Gnpat (glyceronephosphate O-acyltransferase)
- Ybx3 (Y box protein 3)
- Hapstr1 (HUWE1 associated protein modifying stress responses)
- Il6st (interleukin 6 signal transducer)
- Ndrg4 (N-myc downstream regulated gene 4)
- Sypl1 (synaptophysin like 1)
- Atp2a2 (ATPase, Ca++ transporting, cardiac muscle, slow twitch 2)
- Tmem123 (transmembrane protein 123)
- Plpp1 (phospholipid phosphatase 1)
- Oxct1 (3-oxoacid CoA transferase 1)
- Tspan33 (tetraspanin 33)
- Itm2a (integral membrane protein 2A)
- Tnnt3 (troponin T3, skeletal, fast)
- Cfap418 (cilia and flagella associated protein 418)
- Reep1 (receptor accessory protein 1)
- Cyb5r1 (cytochrome b5 reductase 1)
- Zfp568 (zinc finger protein 568)
- Gpc1 (glypican 1)
- Zfp106 (zinc finger protein 106)
- Pld3 (phospholipase D family member 3)
- Mllt11 (myeloid/lymphoid or mixed-lineage leukemia; translocated to, 11)
- Phka2 (phosphorylase kinase alpha 2)
- Limch1 (LIM and calponin homology domains 1)
- Gamt (guanidinoacetate methyltransferase)
- Bcl6 (B cell leukemia/lymphoma 6)
- Plekho1 (pleckstrin homology domain containing O1)
- Casq2 (calsequestrin 2)
- Inppl1 (inositol polyphosphate phosphatase-like 1)
- Acadl (acyl-Coenzyme A dehydrogenase, long-chain)
- Vps26c (VPS26 endosomal protein sorting factor C)
- Msmo1 (methylsterol monoxygenase 1)
- Cdip1 (cell death inducing Trp53 target 1)
- Sgcg (sarcoglycan, gamma (dystrophin-associated glycoprotein))
- Sesn1 (sestrin 1)
- Pstpip1 (proline-serine-threonine phosphatase-interacting protein 1)
- Lrrn1 (leucine rich repeat protein 1, neuronal)
- Pdlim3 (PDZ and LIM domain 3)
- Hmgcs1 (3-hydroxy-3-methylglutaryl-Coenzyme A synthase 1)
- Nipsnap2 (nipsnap homolog 2)
- Arl6ip5 (ADP-ribosylation factor-like 6 interacting protein 5)
- Flcn (folliculin)
- Hrc (histidine rich calcium binding protein)
- Ddc (dopa decarboxylase)
- Dyrk1a (dual-specificity tyrosine phosphorylation regulated kinase 1a)
- Ankrd40 (ankyrin repeat domain 40)
- Bex1 (brain expressed X-linked 1)
- Sema3b (sema domain, immunoglobulin domain (Ig), short basic domain, secreted, (semaphorin) 3B)
- Edem3 (ER degradation enhancer, mannosidase alpha-like 3)
- Myog (myogenin)
- Ktn1 (kinectin 1)
- Zfp30 (zinc finger protein 30)
- Nsdhl (NAD(P) dependent steroid dehydrogenase-like)
- Mtfr1l (mitochondrial fission regulator 1-like)
- C1qtnf3 (C1q and tumor necrosis factor related protein 3)
- Rb1 (RB transcriptional corepressor 1)
- Sap30 (Sin3A associated protein 30)
- Twf2 (twinfilin actin binding protein 2)
- Crip2 (cysteine rich protein 2)
- Chrnd (cholinergic receptor, nicotinic, delta polypeptide)
- Apobec2 (apolipoprotein B mRNA editing enzyme, catalytic polypeptide 2)
- Pgam2 (phosphoglycerate mutase 2)
- Tspan13 (tetraspanin 13)
- Gatm (glycine amidinotransferase (L-arginine:glycine amidinotransferase))
- Slc12a2 (solute carrier family 12, member 2)
- Erbb3 (erb-b2 receptor tyrosine kinase 3)
- Sntb1 (syntrophin, basic 1)
- Spart (spartin)
- Strn3 (striatin, calmodulin binding protein 3)
- Rtn2 (reticulon 2 (Z-band associated protein))
- Nfu1 (NFU1 iron-sulfur cluster scaffold)
- Tmbim1 (transmembrane BAX inhibitor motif containing 1)
- STXBP3A
- Usp2 (ubiquitin specific peptidase 2)
- Aamdc (adipogenesis associated Mth938 domain containing)
- Pfkm (phosphofructokinase, muscle)
- Chrng (cholinergic receptor, nicotinic, gamma polypeptide)
- Gatd3a (glutamine amidotransferase like class 1 domain containing 3A)

Gene list: MGS269 Murine prim myotube 18h diff v 0h diff GSE10424
Study: GSE10424
